Organism: Homo sapiens
Source: Enrichr library LINCS L1000 Chem Pert
Set type: genes differentially expressed after treatment with a drug or compound
Resource: https://clue.io/

Up-regulated or higher (50):
- ADH1B (alcohol dehydrogenase 1B (class I), beta polypeptide)
- AGR2 (anterior gradient 2, protein disulphide isomerase family member)
- AHNAK2 (AHNAK nucleoprotein 2)
- AKR1C1 (aldo-keto reductase family 1 member C1)
- AKR1C2 (aldo-keto reductase family 1 member C2)
- AKR1C3 (aldo-keto reductase family 1 member C3)
- ALDH1A1 (aldehyde dehydrogenase 1 family member A1)
- C1S (complement C1s)
- CAPN1 (calpain 1)
- CARMIL1 (capping protein regulator and myosin 1 linker 1)
- CDH3 (cadherin 3)
- CFB (complement factor B)
- CP (ceruloplasmin)
- CRISP3 (cysteine rich secretory protein 3)
- CTSD (cathepsin D)
- CYB5A (cytochrome b5 type A)
- CYP1B1 (cytochrome P450 family 1 subfamily B member 1)
- DHCR24 (24-dehydrocholesterol reductase)
- DMAC2L (distal membrane arm assembly component 2 like)
- DPP4 (dipeptidyl peptidase 4)
- FGB (fibrinogen beta chain)
- FGG (fibrinogen gamma chain)
- FHL1 (four and a half LIM domains 1)
- FMO2 (flavin containing dimethylaniline monoxygenase 2)
- GPATCH8 (G-patch domain containing 8)
- GPX3 (glutathione peroxidase 3)
- GSTT1 (glutathione S-transferase theta 1)
- HMOX1 (heme oxygenase 1)
- LYN (LYN proto-oncogene, Src family tyrosine kinase)
- MEIS1 (Meis homeobox 1)
- MFAP5 (microfibril associated protein 5)
- MMP7 (matrix metallopeptidase 7)
- MUC1 (mucin 1, cell surface associated)
- MYH11 (myosin heavy chain 11)
- MYLK (myosin light chain kinase)
- NNMT (nicotinamide N-methyltransferase)
- NPIPB3 (nuclear pore complex interacting protein family member B3)
- PDZK1IP1 (PDZK1 interacting protein 1)
- PLCB4 (phospholipase C beta 4)
- PLEK (pleckstrin)
- RGS1 (regulator of G protein signaling 1)
- S100P (S100 calcium binding protein P)
- SEL1L3 (SEL1L family member 3)
- SERPINA3 (serpin family A member 3)
- TAGLN (transgelin)
- TNS1 (tensin 1)
- UGDH (UDP-glucose 6-dehydrogenase)
- VAMP1 (vesicle associated membrane protein 1)
- VAT1 (vesicle amine transport 1)
- ZNF91 (zinc finger protein 91)

Down-regulated or lower (43):
ALOX15B, ATAD2, CDC42, CEP170, CHIC2, COTL1, DKK1, DUSP6, EGR2, EIF5A, ENC1, FGFR2, FOSL1, FST, HBEGF, HOXB7, IL13RA2, ITGA6, LMO4, LPAR1, MAOA, MT1E, MT1G, MT1H, MT1HL1,
MT1X, MT2A, NETO2, NT5E, PDGFC, PHLDA1, PLAT, PLAU, PSRC1, PTK2, RRM2, SEMA3C, SFRP1, SGK1, SHC1, SLC5A3, SMAD3, UPP1

Set: LJP007 HCC515 24H-tyrphostin-AG-1478-3.33
